Organism: Homo sapiens
Source: Enrichr library Gene Perturbations from GEO
Set type: genes differentially expressed after knockdown, knockout, mutation or overexpression of the named gene
Resource: http://www.ncbi.nlm.nih.gov/geo/

Up-regulated or higher (266):
RSL24D1, HSPE1, RPL7A, SFN, METTL5, MALL, KRT6C, MYC, MSMO1, SBDS, RPL26, PTMA, ORC6, NDUFS4, VIM, ANTXR2, RANBP1, CITED4, ATP5F1EP2, RHOC, SPRR1A, RHOD, ZNF549, RPS27A, XBP1,
ANXA1, CEBPB, LOC728026, PHGDH, FOS, S100A9, PEA15, S100A7, GJC1, NT5E, GTF3A, EFHD2, S100A2, FTH1P3, IL18, C19orf33, ENO1, SPRR1B, IDI1, H2AZ1, IFITM3, MMP9, LRRC74BNL, TACSTD2, TPT1,
FSCN1, TUBA1A, CA9, PHLDA1, TMEM158, MCUB, PERP, COX6C, RN7SL1, KLF6, CD99, OSTC, MED24, HEBP2, LDHA, RPS9, SERPINA3, SCG5, RPL36AL, CFL1, UQCRBP1, RPS18, RPS27, HSPA8, SUMO2,
DUSP23, HMGCS1, RPL10A, ATF4, CD24, DCBLD2, MT1G, SERPINE2, GJB2, NDRG1, RPL13AP20, LYAR, RBX1, RRAS, CCND1, SHC1, LAMC2, LDLR, TOMM5, PEBP1, KRT16P2, SLC20A1, ANGPTL4, KRT81, TSPO,
POTEF, CHIC2, RPL41, PYGL, RRP7BP, RPF2, RPS25, TMSB4X, TCAF1, SNX3, UAP1, HSPA1A, PROCR, SERPINB1, LAMA3, TRIB3, CALM2, CAMLG, LDHB, SEC61G, S100A11, RPL19, AMY1A, AOC4P, RAC2,
HDDC2, ACTN1, ZNF14, CIB1, ANXA3, RPL13P5, RAB38, TMSB10, ZFP36L1, GAPDH, PLAU, COX7C, SPRR2D, GSTO1, RPL35, F2R, CD70, NOP10, DBI, PFN1, YWHAH, EIF4A1, TOMM7, FLJ43681, EMP3,
AIDA, PGK1, SAT1, SERPINB5, RPL3, S100A14, MAP2K1, IER3, XPNPEP3, IFNGR2, COPS8, SNHG5, BHLHE40, SERPINE1, GNA15, TNFRSF12A, ITPK1-AS1, RNA18S5, CAP1, ARHGEF2, CYP51A1, H3P6, LGALS3, ITGA5, LGALS1,
DUSP6, CLIC1, EIF3A, UQCRH, ROCK2, TNFRSF6B, RPLP2, TUBB3, DDX21, PI3, HINT1, RPS8, ACTR3, ZNF486, ANXA2, CAB39, CFAP418, GARS1, PLIN3, BMS1P1, HPRT1, PDCD5, RPL7, ANXA2P1, AMY1C,
THOC7, ACTB, S100A6, RBIS, LSM5, HSD17B7, RPL32, SMS, SMIM26, TUBB6, ADIRF, RPS19, NACA4P, PTGES3, S100A16, FAM162A, DMC1, ARPC3, NDUFAF2, RPL36, NIBAN2, CISD1, RPL23AP64, POLE4, RPL27,
PYGB, KRT6B, RPS2, SMYD2, BNIP3, ARPC5, RAI14, MANF, TXN, TARS1, UQCRHL, SH3BGRL3, ZNF876P, MRPS6, IFITM2, DCAF13, RAMP2-AS1, LOC644936, FLNB, RPLP1, CNIH4, MSH3, S100A8, SCD, RPS13,
NME4, RPL21, TXNDC17, POLR2H, SLC16A3, CAMK2N1, LAMB3, MCL1, PLEK2, FGFBP1, ITPR3, RPL21P28, RPS26P11, RPL35A, TUBA4A, SEC61B

Down-regulated or lower (334):
DSC3, FAU, DUSP1, PPP1CC, AKR1C3, UBB, TMX2, MFGE8, COMMD3, TOMM20, KRT6A, STOM, PIR, IMPA2, CAV1, CCNI, LAMP1, NOTCH1, RBMX, RPS21, MIF, RPL23, ITM2B, PARK7, RNA28S5,
TBC1D2B, SUN2, TNFRSF21, IMPDH2, ATP6AP2, COXFA4, BTG2, NINJ1, SQSTM1, MIOS, RPS24, CD81, PCBP1, ARL6IP1, KRT17, EIF4H, SLC3A2, FASN, ID3, NONO, GSTK1, TECR, ATP5MC2, ATP5PD, HNRNPA1P10,
LPIN1, IL20RB, NDUFS5, RPS14, DAZAP2, YWHAZ, ATP1A1, PRPF8, CST3, FKBP5, NPC2, SRSF6, TMEM258, PIK3R2, MT1A, TMEM59, HSPB1, PHB2, CYB5R3, PTBP1, RPL27A, ATP5PF, NFE2L2, DDB1, RPS12,
CDH3, SCAP, ACTG1, MAPK6, TGFBI, SARAF, EIF3D, LAMA5, RPS28, TIMP1, SRRM2, COL17A1, SLC25A3, RPS4X, NSA2, FTL, EIF3H, DSG3, RPS5, CYBRD1, CHCHD10, RBM22, PRDX6, GNS, PTMS,
MRFAP1, SCARB2, UBC, RAB7B, NOP53, ALDH3A1, SLC7A5, POLR2A, EMC7, BSG, DANCR, KRT14, UQCRFS1, RPL19P12, HADHB, ZNF395, ETNK2, FLRT3, EFEMP1, SLC2A1, RPL18, PTDSS1, TMCO1, SERF2, EIF3K,
DSP, CYC1, RPS3A, TKT, CDC25B, RPL24, YBX1, BEX3, ATP5PO, MYL12B, JUND, APEX1, LITAF, CYP1B1, PNPO, JUP, COX8A, TENT5B, GALNT11, ALDH7A1, CREG1, MKRN1, ERGIC3, ATP5F1A, S100A4,
BTG1, MAFB, PSAP, APRT, EZR, ECH1, EEF2, PRCP, IFNGR1, DYNLL1, SCPEP1, TUFM, MDH1, MYL6, EIF4G2, CTDSPL, CLTB, LAMTOR2, BCL6, HOXA5, NDUFB11, COX4I1, RPL18A, GRINA, MT2A,
AVPI1, PDCD4, LY6E, EPHX1, GPX4, CITED2, CTSD, SSR4, TAX1BP3, NDUFB5, PPP2R1A, SLC25A6, RPS26, NDUFS3, MXD4, TMT1A, CDKN1A, MGST2, NDFIP2, TRMT112, EFNA1, ARL6IP5, IRX2, CEBPD, LIPA,
GHITM, TPRG1L, UQCRC1, EEF1G, ABHD5, CCND3, LAIR1, SPINT2, EIF3L, QARS, FGFR3, SGPP2, NUPR1, PTTG3P, LAMC1, ELOB, MT1X, ATP5F1B, BBOX1, HMGN2, TMEM183BP, SLC25A5, NDUFA2, RPL11, COQ9,
ATP5MG, GLUD1, PSMB4, TMEM14C, MYH9, NUCB1, AKR1C4, RPL13A, TMA7, PRODH, PSMB5, FBXL16, HDAC1, CDC37, COX6A1, IRX3, TSC22D3, JTB, MAOA, EMC3, ATP5F1D, KRT10, RPL15, WDR6, CALM3,
ZNF219, YWHAQ, CCDC6, RPL6, NFE2L1, PSMB6, IRF2BPL, ASS1, PTK2, HIGD2A, COX5B, SPATS2L, MPC2, RPL12, RPSAP9, CCND2, RXRA, HNRNPA1P33, RPL17, AHCY, GPSM2, EIF3E, GSTP1, KRT5, LTA4H,
NUCKS1, AHNAK2, H4C3, FANCE, RPL13AP6, TMEM43, CERS6, SDCBP, TOP2A, SCNN1A, SESN1, NFKBIA, PABPC1, PABPC4, MDH2, RGS2, ARV1, ALDH3A2, TGFBR3, KRT15, NDUFA3, RPL4, BTF3, ETS2, SNHG7,
PRDX1, RAB5B, OAZ1, FLOT2, BASP1, NCSTN, CLNS1A, ALDH9A1, EIF1, SFRP1, UBAC1, RPL37A, CIRBP, EIF3F, PTTG1, COX6B1, AP2M1, ATRAID, CAVIN1, PARP1, EIF4B, TRMT5, ANP32B, SPCS1, DECR1,
C12orf57, TP63, S100A10, SLC7A5P2, PPT1, LAMTOR4, RPS10, SEC61A1, SCNN1G

Set: ERBB2 OE human GSE43907 sample 2243
Study: GSE43907
